GSE248770 0 V 1 SORAFENIB HUMAN (part 1 of 2)
Homo sapiens, Enrichr library RummaGEO DrugPerturbations 2025

Study: GSE248770
Set type: genes differentially expressed after treatment with a drug or compound
Resource: https://rummageo.com/

Up-regulated or higher (1806):
CAPRIN1, NUCB1, BCL2L1, FAM43A, MATCAP2, PSMC3, PLEKHG3, STK26, DMTN, ZFAND5, PPP4R3B, PFN2, MFAP5, MAP2K3, DNAJC5, ISG15, KMT2C, MATK, SERTAD4, CASP7, TRAF3, ANXA3, RHOB, ARPC5L, ACAA1,
FZD9, PSMC2, CHRD, TPRN, HKDC1, NR4A2, AGK, ZNF514, ARHGAP21, TOGARAM2, ADD1, ERBB3, VSIG2, ASAP2, GNAO1, PBOV1, ZNF585B, EIF2AK3, TIGD5, DAB2, SV2B, DHRSX, KIF2A, TJAP1, DTX4,
ZNF546, TNPO1, CT45A10, DENND5A, ALPK3, BCR, ZNF544, MBNL3, PHPT1, CLCN5, GPR68, BRPF3, TRIM3, RAPH1, MYL6, ESPN, CSRNP1, NPAS2, ARHGAP27, SYAP1, ANXA6, FYTTD1, SYNE2, ENDOD1, DGKD,
BCL11B, THAP12, C4BPB, LPGAT1, RELA, USP18, AGMAT, MPP3, ZNF81, KCTD20, PDK4, SUPT6H, SFPQ, AIFM2, ZNF672, NBPF19, ZNF74, ARHGDIA, ALPP, RIMKLB, MAPKAP1, WASHC2C, ABHD2, ABR, PGBD1,
TES, AK8, PIR, FAM110A, NBR1, ISM1, SESN3, KANSL2, ADARB1, SPECC1L, INKA2, KRABD4, WWC1, MALT1, CABLES2, USP36, PRDM11, PPIL2, KLRG2, PARP14, CLIP2, ZNF783, SOX17, LOC102724428, ZNF780B,
PLXNA1, SURF6, PPP3CA, HOXB3, RANBP2, LRRC38, ZNF525, ZNF585A, ZNF761, PRSS56, MYRF, DDAH1, LRRC58, BCAP29, ZNF275, FAM120C, IQCJ-SCHIP1, GPAM, PIGA, HNRNPA0, MAP3K9, RPAP2, MYLK, ZNF607, LPP,
SPINK13, TNIP1, ABCD3, EFNA1, RPS26, ST14, CYP51A1, EEIG2, SLC68A1, KCMF1, NUP62, ZMAT1, KCNC4, RPL31, NGLY1, ARMC7, CTC1, MKKS, RNF13, GABARAPL1, ERBB2, E2F3, MAN1A1, TTC38, MCF2L,
TM4SF1, PIEZO1, TMPRSS4, SRRT, PDHB, MEST, TSLIG2, KAT2B, ZSCAN26, PLAGL1, OLR1, ARHGAP12, CLCC1, ARMCX3, HPS1, RFK, ZNF329, ZFP2, CYFIP1, ITPR1, ZBTB10, CLTB, MARCHF9, CTAGE8, VGLL4,
EIF4G2, ZNF816, SYPL2, TJP2, GSE1, KDM5C, CCND3, NUAK1, SOAT1, PLCD3, POLA1, RTN4RL2, DLGAP4, GNAL, DGCR2, POLR1D, PARD3B, ARAF, PDE8A, LRGUK, TSKU, DUSP2, SH3GL2, CTPS1, ID2,
RPS13, PTGES, CCDC34, RASGRP3, CASP9, ZNF566, SOAT2, ACTN4, SUPV3L1, PSD4, TGFBRAP1, PERP, ROCK2, CEBPA, NR4A1, HNRNPF, TXNL1, RAB6B, RBM18, MIURF, DDX5, G3BP2, ELFN2, TRIM24, EIF5,
CDC16, SMYD5, CDYL2, MIER3, VSIG10, PPARGC1A, DTX3L, PDE4D, RAI14, EMD, GPR17, EIF3M, WDR44, ZSCAN25, ATP11A, RAB7A, EGLN1, ZNF420, PRELID3B, WDR5, TMLHE, RABGEF1, ZC3H12B, NPTX1, HLA-B,
CHUK, THAP4, PNPT1, AMFR, EPOP, BAIAP2L2, ABHD12, HGSNAT, SLC7A1, GSTM3, HECW1, GFM1, RPL15, WDR13, CTPS2, MTX3, ASH1L, BEGAIN, PAX6, AHRR, GPATCH4, SLCO3A1, CHURC1, SH3GLB2, UNC13A,
UBE2L3, POLE, RPS23, HSPA12A, SLC25A22, SIK3, MYO1A, AGFG1, PMEPA1, SRSF8, MCUB, IPO5, EFTUD2, NCOA5, SOCS4, TSPAN33, MAP3K11, COL4A1, MTPAP, GYG1, TCIM, SLC25A20, DLST, PXMP2, MMP24,
SPRY1, TXNDC11, FJX1, ARSL, FOXC2, ATP6V0E2, SRPK2, SEPTIN5, ISOC1, SNRNP200, TRMT2B, OLFM2, AFG2B, P2RX5, BID, FGFR3, BMP2K, RAB11FIP1, FDX1, ZDHHC23, SLCO4A1, IRF2BP1, MGLL, MRPL35, FLVCR2,
CROT, GPR37, EPHB2, ADRM1, ABHD16A, LASP1, CAVIN1, PDE3B, GSKIP, FARP1, ZNF160, CUX1, NLGN3, GCNT3, NT5C2, ZNF875, SCRN1, TPM1, BCLAF1, HSD17B10, TAF1D, XK, PITX1, CACNG4, LMTK2,
AFAP1L1, WIPF3, DAPK1, PDZD8, RANBP17, STRBP, TRIM26, ANO7, EFR3B, AP5B1, HPS5, LAMA1, PLEC, USP12, COPRS, TRMT13, MAP7, MGST3, GATA6, CMIP, RNF207, HOXB7, STX11, MTMR12, POMGNT2,
REV1, ACOT9, ZNF84, JPH3, GSTM1, KPNA2, ESRP2, ZSWIM8, NR6A1, RBM24, ENO3, FOXN1, PKP4, TSG101, TMEM161B, PUDP, TPRA1, NBPF14, GNA13, MRO, AGGF1, ANXA11, SNAP29, ERC2, TLCD1,
UBB, AMIGO1, NEK6, DICER1, TSPAN14, RHOC, ITSN2, HNF1A, FA2H, E2F5, MYBL2, DPH1, ZNF630, SNRPA1, SMAD5, CLASP1, UBL4A, DOCK3, HSPBAP1, DMD, ADO, RETREG1, NRIP3, CYTH3, DERL2,
RUNX3, STAT3, TRIM47, GRPEL1, ZNF155, EEF1A2, ZNF24, DNTTIP2, ABCA5, SRSF2, LCOR, MAML3, CD83, SLC12A7, SLC25A21, TIMCC, SYNJ2BP, RFX5, PRKD3, CNNM2, TMEM47, GMEB2, SMAD2, RABEP1, MN1,
MGA, NT5C3B, KCNJ18, ZNF45, SYNM, ASCC1, ZCCHC8, IFT22, SLC41A3, LRRK2, LIFR, DHX9, CABLES1, BAZ1B, SLC7A7, MOV10, PER2, PCSK9, ABCB6, PLAAT3, SIMC1, SPON2, CCDC117, MRGBP, LDHD,
SEMA3B, GALNT1, SMAD7, HERC4, MYO5C, ZFYVE21, TMEM185B, CARS2, PPP6C, RHOU, ADCK2, SPRYD3, EN2, ABCE1, GAGE12H, CIDEB, SLC25A29, TBC1D30, CAPZA2, CSRP1, STIM1, RTKN2, DMXL2, VCL, WASHC2A,
FARP2, ITPRIP, EIF4E3, LPIN1, PQBP1, CLPTM1, CCDC85C, CCN2, ZNF37A, PAK1IP1, BRAF, CCDC68, SETD1B, ZNF221, TFAP2A, RBPMS2, CSF2RA, YLPM1, C3orf18, HIC2, WAC, SMIM29, SGK1, DNAJC3, SMARCE1,
MYH14, CHCHD10, DNAJC22, MYL9, RC3H1, MTCL1, CHCHD3, BACE2, NOTCH3, DNA2, TMEM201, CREBZF, CCDC102A, ABHD13, ATMIN, ZNF441, CHD3, KCNQ1, C1orf115, TOX4, RAB40B, RYK, SYNRG, ERCC6, ZNF22,
TRIM10, ALG9, HYCC2, PES1, MSTO1, DUSP5, XYLB, GPD1L, STAT5A, TGFBR1, RBPMS, SAP30L, SH3D19, SORD, RHBDD2, RREB1, GIGYF2, SLC25A30, NCOA4, CDC27, ZC3HAV1, ARHGEF35, CNGB1, BKGD, PCCB,
AK9, TRNP1, LTV1, RBMX, GIT2, CORO1C, SLC25A39, ZNF480, CCDC47, KLHDC10, ZNF33B, FYCO1, GIPC3, LSG1, SMAD4, CHORDC1, SAR1A, PTBP2, MTMR1, FNBP1, DSC3, FNBP1L, HS1BP3, NAP1L1, UBE2D4,
SRXN1, CDHR5, TNFAIP3, CACNA2D1, HMGB3, GAS2L1, NUP153, ZNF320, SLC7A5, GABBR2, TWNK, XPO5, ILK, KRT15, ABHD15, COL9A3, LNPEP, KRCC1, TMEM109, NCAPH, LRRC1, DVL3, EXOC6B, RAN, FBXL3,
IDH3A, BTRC, ZFP36L2, POMP, CBX2, RBMS2, SLC43A1, ZNF485, PTPN13, UGGT1, CRB3, CHMP1A, MID1IP1, VASH2, GSK3B, CYTH1, SNRPD3, GALNT3, LRRC47, AGPAT2, ZNF347, GALNT2, TADA2B, PDE10A, JOSD1,
CASKIN2, MSRB3, MAP3K8, TXNRD2, RABL3, TBX1, PPFIBP2, ERVV-2, M1AP, RETREG3, TTLL11, DDX3X, DLK2, AJUBA, CRACD, COPZ2, PARG, TRIM31, PALS2, USP9X, TCEA3, ZNF776, EIF4A3, SHOC2, DPF3,
NEURL1, MICAL3, IL6, GNAS, MST1R, VDAC2, FOLR2, PRRC2B, GGT1, LMBR1, FOSL2, FN3K, CASTOR2, CD46, SARM1, VTI1B, POLR1B, PITPNB, MICA, OLFML2A, SRPK1, CFAP36, NRG4, PFKP, RASSF2,
RBBP7, PLIN3, ESYT3, ZSWIM5, MGAT4A, HGD, FAM81A, ARHGEF5, ARRB2, CYP4F3, PCDHB11, AKAP13, CLCN4, KLHDC7A, SFMBT2, CKB, OFD1, RELB, LRRK1, DUSP16, ARRDC2, NECTIN2, CASK, PROSER2, NR2F1,
ANO4, TMC5, OLFML1, PDCD4, CARMIL1, AMOTL2, TTC9, FAM135A, NFKBIE, ABCF1, LRRC61, GPR107, ZNF704, CYB5D1, ZFP90, ZNF831, CSNK1A1, LZTR1, MAPK4, STK38, E2F6, VANGL1, PPFIA1, ZMYM2, OPTN,
ELF3, MRPS5, VIL1, SGSM1, PPP2R2C, SLC6A6, EIF3F, ZFP82, ARB2A, PODXL, BICC1, NOL10, GPR158, CYCS, ACER3, GOLGB1, UBE2Q1, FABP3, BCL7B, CERS2, AMER1, ERG, NF2, ZFAND2A, FBXW10B,
ANKRD52, UNC13B, AZIN1, TXLNG, PPP2R1B, HNF1B, OLFM1, KIF5B, THEM4, AGPAT3, FAM168A, CLDN7, CYP26B1, CLUH, BCL2, SRF, TBXA2R, VEZT, ZNF239, HIRA, UCKL1, GEN1, TNRC18, RPP14, ARHGAP23,
HERC5, SLC35F5, HSPA1B, LARP4B, TPPP, AGO2, PDLIM1, OSBPL10, RRP12, SLC3A2, IGSF3, NACC2, ATRX, PRR5, WDR82, DNER, ARFGEF3, SLC51B, CACNB2, GPSM1, NPR1, HMBS, BMS1, XRCC2, USP47,
JUP, ARHGAP42, CDK6, SH3PXD2A, INSR, PIK3C2A, LARP1, TBCD, CAMSAP1, DNAJA4, HLA-A, MED13, MYO5A, NOC2L, CCN5, TLR3, MRPL58, DDX18, MB21D2, PCSK6, LRIG3, LRP6, ELAPOR2, NIFK, CCDC138,
FOXC1, OSGIN1, ULK2, TACR1, RPL27A, UBXN2A, PER3, SLC22A15, PSMB9, WWC3, DBNL, ZNF331, KANSL1, PLIN4, MAP4K4, HMGCS1, ECHDC3, KLHL25, SNX25, PLP2, DNAJC9, SEPTIN3, SLC43A2, C11orf24, KPNA4,
AKT3, WNT10B, PCYT2, RXRA, KATNAL2, VPS54, MED17, MFSD12, ATP6V0E1, PLEKHA7, PSME3, SCOC, CRABP2, SPATA2L, CBX6, THOC5, CNNM3, SLC1A4, RMND5A, SLC6A8, COL4A2, MLH3, NDUFS6, CGN, TIMM23,
TC2N, GUCD1, ANKEF1, HOXA13, AMOTL1, ZBED5, USH1C, CUL2, TM2D3, PXDN, TNNI3, SBDS, OR2A7, DOCK8, CHST7, SQSTM1, GCLM, FOXF2, DHX37, TJP3, OTOG, COBL, CUL4A, NUB1, HNRNPU,
TRIM44, HSD17B8, EXO5, PYGO1, JMJD1C, SYDE1, MYO15B, PRG2, SLC25A16, SPINK5, SIK2, ZNF527, EHD1, FCHO2, CREM, DCPS, LRFN4, TANK, ZNF860, RASGEF1B, EIF2S3, BIN1, IFI35, AGL, NR4A3,
PPP3R1, IQCE, NAMPT, COL4A4, ZNF302, SLC25A25, KIAA0319, ZNF780A, YY2, ZBED1, ITPR2, TP53I3, CNTNAP1, CREB3L2, DNAJC15, VTN, BAG2, MAGEA1, PHACTR2, ENTREP1, DEGS1, SRSF3, FSTL3, SNAPIN, ALDH1A3,
TTL, SEPTIN11, TM9SF2, GTF2H1, ATP1B3, SPRYD7, LARS2, WDR81, MRPL33, B4GALT2, BIVM, DMTF1, FBXO9, ADGRD1, ZC3H14, MRPL1, DRC8, MED22, NCR3LG1, PDZD4, ARMC8, DDX56, ZC3H8, RNF185, NAPRT,
LOC102724023, ASAP1, ANKLE2, NEO1, CELSR2, MED14, MYO1E, KMT2D, C9orf78, PPP5C, SETD3, SH3TC1, SLC17A9, HMX3, TAGLN, NDUFAB1, CALM3, HSPB7, MFF, TICAM1, DNAJC24, MROH7, APOL1, GYS1, TFRC,
RASGEF1A, RHOF, ATF3, SEC14L4, SLC43A3, ZNF195, NOSTRIN, NFIX, PAFAH1B1, TYSND1, FZD5, RAB1A, AHCYL2, JADE1, CACNA1C, FERMT1, GPER1, NAXD, VDAC1, ZBTB34, VAV2, ALS2CL, WDR1, BTN3A3, KIF1C,
SPART, TARBP1, THAP7, ALG11, GRTP1, MOGAT1, OTUD5, FNIP1, DSPP, RDH5, ANKS6, KCTD12, SLC46A1, FAM89A, WDR33, ZXDB, COMMD9, MINDY2, IDE, LGALSL, IL18, PCID2, ATF7IP2, PHOSPHO1, FOXL1,
SELENOS, TOB1, STARD7, SMC1A, BAMBI, PLCL2, CSRP2, ZNF197, ERAP1, MRPL41, CLEC18C, CDHR3, MACROH2A1, DIS3L, CEP295, GLUL, HSPH1, HCCS, FBXW2, MOCS2, MTCL2, GABPB1, NPIPB5, UMPS, KIF11,
EPCAM, U2SURP, PALS1, GSTK1, SURF2, HDHD3, PDLIM2, PPP2R2B, ID1, SPAG9, CNOT11, SFMBT1, ACTR3, EWSR1, TRIML2, DIAPH3, SOD2, SF3A1, DYNC1H1, STAT5B, PAXX, PDCD11, PLXNA2, POLR2M, HSPA8,
CHMP2B, SPG7, CANT1, ABHD5, NHERF1, ANKRD49, KIAA0232, RAP1B, RNF8, FOXRED2, KLHL22, IKBKE, PDZK1IP1, SPIN3, PAN3, ISG20L2, AMMECR1L, IPO7, KIAA1614, DOK4, EIF4G1, WNT11, LCLAT1, SMARCD3, PPA1,
KDM6A, SPIRE2, GTF3C4, ZSCAN12, SAMD4A, ALDH1B1, CUL1, SRRM3, PSMA7, ZNF10, SVIL, FOXQ1, IFT122, RNF182, PPIF, ZNF548, TM4SF20, RAPGEF6, CRTC3, CCDC86, MAFK, ANAPC1, TOPBP1, WNT9A, PTK6,
ZNF655, PTDSS2, VPS13A, MLH1, P2RY6, CELF2, SWAP70, CDIP1, POM121C, IGBP1, TAB3, SHTN1, NXF1, BCL7A, HMG20B, ZNF276, USP8, TACC2, ARHGEF37, SOCS2, ATP6V1F, RNF14, ZNRF3, EHHADH, GK,
MYCBP2, TASOR, PFKFB2, GRM3, ADCY9, CARD10, RBM3, KLHL30, PACS2, MAL2, ARIH1, HSPB8, BOD1, TOP2B, CLU, MRPL20, ZNF664, FUT4, TCP11L1, ANKRD33B, HSPA4L, SLK, EVC, HS6ST2, PPP1R10,
JADE3, BLOC1S2, CRMP1, CCDC93, SLC26A2, ZZEF1, ERVK3-1, KIF21A, EIF1AX, KLHL13, ZNF665, HLTF, ALCAM, RAPGEF1, ZBTB20, CDC42EP1, LRIF1, DENND11, CASP6, LMX1B, SCAMP3, ZNF540, CDC123, FHDC1, RAB17,
NAP1L4, EMC10, RHBDD3, IL32, CDV3, GRSF1, LIF, AP1B1, ZNF318, PTCD1, SLC22A3, CITED4, GNB4, PDHA1, RAB3IP, ATP8B2, ZBTB38, DSG2, LGR4, C11orf58, MYT1L, MSLN, ZNF70, DCUN1D1, FLNB,
TBL1X, CDK5RAP2, AP1S2, CHGA, SLC38A9, CHD7, DLGAP2, SLC5A3, MORC4, NSA2, SPHK1, UGDH, GDPD5, RNF212, ALAS1, CRIM1, BIK, FGFR1, B4GALNT2, VSIR, FBXO7, CYB5A, SRFBP1, NR1D2, ARHGEF7,
SNRK, MCTP2, ACP2, OPN3, RNF6, IFIT5, UBE2G1, LAIR2, LIMK2, CD8A, RYR1, ACSS1, SYNE1, TFCP2, ATP6V1E1, ZNF300, GXYLT1, QRICH2, RNF141, PASD1, JAG2, ZNF433, USP32, DTNBP1, PLAAT2,
DENND4B, MITF, CLTC, MSX1, KRT17, GRB10, IAH1, SIPA1L3, STON2, BEND3, PI4KA, BCOR, RALB, SPAM1, PRPF19, ABLIM1, HEXIM1, ATP5F1B, PCGF5, NAGA, DSTN, HS6ST3, AK1, POU5F1, HECTD2,
LRRFIP2, ZNF658, MVB12B, CHPF2, TRIM16, TINCR, FOXP2, MLC1, PTGES2, KANK1, SLC41A2, TRIM33, SNAP25, ATP6V0A1, ZNF605, PKN3, LRRFIP1, USP15, AQP3, SLC27A4, USP6NL, QSER1, MEIOB, LRP3, MICB,
PEX6, RIPK1, TRPM7, ZNF354A, CAVIN3, ZNF234, CTSZ, GSTO2, FAM217B, PIP4K2B, ST6GALNAC2, SND1, STX2, ANKRD40, ETF1, EVPL, OLAH, COL1A1, TUG1, DDN, CHML, ASS1, TBCA, SKIC3, AFF1,
AP4E1, SSBP1, PPRC1, DAGLA, TRIM25, SRSF1, BAHCC1, REEP1, ZCCHC2, GSTP1, CDS2, RGMB, TRIM29, SET, SYPL1, AFTPH, TET3, DUSP3, CAND1, VIPR1, ACOX3, SEMA4F, NAP1L5, PMVK, OSBPL3,
PIP5K1A, OPHN1, BIRC6, C12orf75, TNFAIP1, VPS18, MRPS2, PRXL2A, PTH1R, ANKRD30A, PPARGC1B, SPTBN2, FSTL1, YBX2, NDUFA10, KLHL35, ZNF701, PCYT1A, VAPB, GRIPAP1, MEGF6, CDK16, SPATS2L, ZC3H12C, ZNF100,
B3GALT6, ATP6V0A4, SCARA3, PCDHB16, SLTM, EPPK1, CXCL16, SMAD6, INPPL1, HOXC13, IQGAP1, GNL3L, NAT8, MKLN1, FLNA, ENTPD6, ALX1, TMTC3, ABCB8, SETX, LATS2, EDF1, ANXA8L1, CTR9, PRKRIP1,
UBE2Z, SLC25A4, ATAD3B, ANKRD11, TDRKH, DAB2IP, LGALS12, SOWAHC, DAG1, CTTN, DGCR8, PSEN1, COL6A1, PCBD1, RASSF3, ACAA2, PHF24, CENPN, ABTB2, TMEM178B, TEAD1, GAL3ST1, DDI2, PSEN2, ZNF717,
TRAF5, SORBS1, SPTAN1, ABCC4, ATG12, CELF1, OTUD4, INF2, PARP8, NGRN, PRKCZ, ZNF512B, RANBP1, ZDHHC16, SLC66A3, AVPI1, EIF4ENIF1, SIM2, RGS11, GJB2, DDX52, BMP2, XBP1, WDR20, VEPH1,
FAM13B, DPEP1, CNOT10, PITPNA, MARCHF8, IFRD1, TSHZ2, NCOR2, TLE3, MATN3, OSBP2, NKD2, FBXW5, BCL2L13, GPLD1, CTIF, AKAP1, SELENOP, SBF2, PDCD7, GLCE, LPCAT1, SLCO2B1, ZYX, MRPL30,
CADM1, TBC1D13, AP3M1, LIN54, RPRM, ISCA1, PELP1, TUBB4B, GAPVD1, GLO1, POLR1A, RIOX1, SLC16A6, SNX7, TMEM250, LRRN2, PIP5K1B, SRSF10, RAB20, RHOD, CCND1, MINPP1, TMEM131, SAMD11, ACOT2,
GHITM, EIF4EBP2, MIOS, MDFIC, DET1, MYH9, SLC67A2, APPL1, EPS8L3, TBC1D25, FTSJ1, DNAJC2, SLC30A1, HACD3, MARCOL, RAB9A, EFR3A, ZNF398, PIK3C2B, XPO4, SRRD, FAR1, RHOH, TAOK1, PLLP,
INAVA, ALPL, AGRN, SRSF7, AFAP1, LPL, SP9, ONECUT2, TDRD3, NKIRAS1, UNC13D, EIF3J, CPEB2, LMTK1, DMAP1, IFT88, RFLNB, PRODH, PRRG4, SPNS1, GPR176, LNX2, PDCD6IP, APOL2, PAGE1,
MUC16, TVP23A, CHST13, UPF3A, IRS2, SEPTIN8, SHROOM3, MIDEAS, MYO5B, CAMK2D, CPT1A, ARID1A, TMEM170B, CDC45, WWC2, ZBTB4, SEC14L2, AGAP1, ZIC5, CCNJ, KRT8, GDA, C13orf46, MAN2A2, SLC35E4,
CNKSR3, SGMS1, SLC37A1, ABCC5, COA7, RTL10, DDX46, ZNF107, C1QBP, PCYOX1, SLF1, SELENOI, KLB, MACROD2, UBE2D3, KCTD7, TCAIM, SPAG1, TEKTIP1, SLC4A2, SLC6A19, DDX24, INHBB, KIAA1549, KRT13,
POM121, RADX, DNMBP, PLEKHA6, TXNRD1, ZNF260, RC3H2, ZNF282, RIMS3, NUDT19, CCDC6, TMPRSS3, ZNF777, SPINK6, CIAO1, IER5, EFHD1, CDKL5, WASHC4, TBKBP1, ICE1, PKP3, TTC1, MUC3B, OAS3,
HIPK3, KCP, PTPRH, HSPA1A, LRATD2, TFAP2C, ARHGAP31, RPS6KA3, PARP12, CCDC187, KLF4, SLC35B4, ZNF212, PPM1H, SATB1, IQCB1, MBTPS2, MRPL3, LIMS2, SLC7A6, DYNLL1, ANO2, CREB1, GLP2R, LUZP1,
WASL, RALGAPA1, IGFBP7, UCK1, SNX2, NNT, TMEM126B, NEMP1, SNED1, VAMP7, SLC35F6, UNK, WDR41, SLC38A10, ZFAND3, INPP4A, ARPP19, NFKB2, MUC13, PXYLP1, DBNDD1, DEPDC7, ZNF736, GSTM4, ZNF641
